Organism: Homo sapiens
Source: Harmonizome dataset NIBR DRUG-seq U2OS MoA Box Gene Expression Profiles
Set type: drug perturbation
Association: gene-drug perturbation associations by differential expression of gene following drug perturbation
Measurement: gene expression by RNA-seq

Increased expression (108):
C19orf33, FAU, LGALS1, NDUFA11, KRT17, RPLP2, COX5B, RPL35, SSR4, NDUFB11, UBA52, S100A9, COX7C, BLVRB, RPS5, GADD45GIP1, GAPDH, WDR54, ELOB, PHPT1, UBL5, ATP6V0B, UBC, ROMO1, GSTP1,
C12orf57, TUBB4B, NAXE, RUVBL2, NDUFB7, COX6B1, PSMB6, RNASEH2C, S100A11, ECI1, POLR2L, MYL12B, MCM4, RPL28, RPS9, NOSIP, UQCR10, RHOG, RNF181, MRPL52, TIMM10, TIMP1, MZT2B, COX8A, PPDPF,
RPL37A, UBB, HSD17B10, RPS15, ATP5MF, BAX, BUD31, PSMC3, ZNRD2, UXT, RPS27, TRMT112, KRT18, BLOC1S1, PRDX5, POLR2I, PSMB3, RPS15A, NDUFS8, RPL15, RPL18A, S100A2, SCAND1, FTL, MRPL13,
TUBA1B, NME1, ARHGEF39, COX4I1, BOP1, NDUFB10, CCNI, RPLP0, CRYAB, YIF1A, RPL10A, MRPL41, RPP21, RPS2, NDUFS7, NDUFB8, FIS1, PTTG1, NDUFS6, IMPDH2, MRPL55, NDUFC2, MRPL51, GSTO1, SH3D19,
COX6A1, SELENOM, S100A6, NDUFA13, C1orf122, DDTL, RPL31, RPS14

Decreased expression (16):
- MCM3 (minichromosome maintenance complex component 3)
- CKAP5 (cytoskeleton associated protein 5)
- HNRNPA2B1 (heterogeneous nuclear ribonucleoprotein A2/B1)
- SPARC (secreted protein acidic and cysteine rich)
- PKM (pyruvate kinase M1/2)
- PCBP1 (poly(rC) binding protein 1)
- VPS8 (VPS8 subunit of CORVET complex)
- DNMT1 (DNA methyltransferase 1)
- RWDD2B (RWD domain containing 2B)
- RRP1B (ribosomal RNA processing 1B)
- WNT5A (Wnt family member 5A)
- VPS72 (vacuolar protein sorting 72 homolog)
- COPS2 (COP9 signalosome subunit 2)
- INCA1 (inhibitor of CDK, cyclin A1 interacting protein 1)
- WDR91 (WD repeat domain 91)
- CTTNBP2NL (CTTNBP2 N-terminal like)

Set: CB-84-FA85_10uM
Dose=10uM (Novartis)
